Set: GSE209582 1 V 0 CHLOROQUINE HUMAN
Species: Homo sapiens
Database: Enrichr library RummaGEO DrugPerturbations 2025
Study: GSE209582
Set type: genes differentially expressed after treatment with a drug or compound
Resource: https://rummageo.com/

Up-regulated or higher (325):
CLCN7, ECHDC2, BTNL9, DSCAM, ASIC3, CHPF2, E2F3, SMIM29, UAP1L1, INSIG1, TNNC1, MAP1B, NR4A1, KDM6B, LPIN3, MFSD8, FIBIN, RAPH1, MCOLN3, KDELR2, IGDCC4, PNKD, NECTIN2, L1CAM, CLVS2,
CATSPERE, TACC1, C2CD2L, TRNP1, CARD8, ARL4C, IL18BP, DUSP8, RYR2, DGCR6L, GPC4, ANK1, ZNF84, ZNF594, MROH6, CALCOCO1, KLHL42, STRC, TMEM132E, DOC2A, ARFGEF3, KHDC4, DOCK3, CHURC1, RTN4RL2,
JUP, HACD1, NIPAL1, ACCS, ONECUT3, SLC49A3, QPRT, SPTBN5, SOCS4, HGSNAT, OSTN, GMNN, GOLGA8A, PTPN3, DUSP3, SPMIP1, SERTAD4, RHBDL3, MN1, KRTAP19-1, TPCN1, ANTXR1, ZWILCH, RSPH3, CLIC4,
NDRG4, HSPB8, SAXO2, ZDHHC11, XRCC2, GPATCH2L, ZNF345, ZCCHC12, LMNB2, INSR, NRCAM, TMEM63C, HMGCS1, LSAMP, NPTX1, SLC25A23, LPCAT4, CRACD, EME2, PLD3, DPP7, CCDC57, CEBPG, KLHL41, TMEM63A,
DNAAF3, SNAP91, CREBZF, USP11, RHOQ, RASEF, CDPF1, GOLGA4, P3H2, CDYL2, TRIQK, MYO15B, PRSS53, COPG1, SPPL2B, MOXD1, NCR3LG1, CMTM4, PLXNA3, KLC3, SLC38A2, FBXO22, PCK2, GLS2, NDRG1,
HDAC5, SHISA4, SCN9A, C1QTNF6, ALDH1L2, PLXNA4, KIF1A, FNIP1, CUX2, ETV5, GPT, ABCB1, OVGP1, MNT, NEIL1, OPTN, YIPF6, CHAC1, TLCD4, ALS2, SGMS2, CACNG8, APAF1, AIF1L, C3orf62,
VEGFA, WNK4, GPRC5C, ZGRF1, CYP4X1, PNMA2, KCNMA1, SLC2A11, PURB, DNHD1, SEMA3B, AMH, JUND, TRPC1, IL13RA1, HSPG2, DNAH17, QRICH2, PDE4A, PLAGL1, RRAGD, WDR97, FZD6, SLC34A3, METTL25B,
RETSAT, EPS8L2, ATP6V0A2, BRSK1, GOLGA8B, FLT1, TTLL3, UBN2, MAST4, BSDC1, AHRR, GPRIN1, PPAN-P2RY11, ZNF623, PROB1, SULF1, FAM13B, PPP1R3E, THSD4, C11orf96, CFAP126, LURAP1L, CLRN1, VLDLR, PPP1R15A,
STX3, DDB2, PMEL, CFAP44, NEBL, RAB9B, IGSF9B, FAM20C, YJEFN3, CDK15, TENT5C, RNF44, PIGZ, MEF2D, PRDM16, SHC2, CALU, GNG4, GPC3, ANKZF1, WASF2, TSC22D3, LNPK, SEC22C, PLCL1,
FOSL2, KCND1, SERINC1, SLC1A4, SLC6A9, CAMK1D, NPTXR, EIF2D, CRTAP, CLSTN2, ELOF1, LY6G5B, FGFR1, RBL2, FNDC1, LENG8, TNFRSF10B, ARMCX3, TP53INP1, CLDN15, ADCY6, FOXN4, ADAMTS13, ACHE, HERPUD1,
ZNF621, SEC31B, GSDMB, LGALS3BP, ITGA1, LETMD1, RASGRF2, CHKA, ACAD11, TLE2, SLC38A1, JDP2, ZSCAN18, LMBR1, PAX7, TP53INP2, CEACAM19, RFX5, IL3RA, IDI1, FLCN, PIDD1, ZNF276, SLC12A4, STC2,
KIF5C, TPBGL, YPEL5, AP1G2, ADAMTS8, RNF24, STUM, SYVN1, STXBP1, MAFB, TNFSF9, IGFBP5, NLGN3, GABBR2, EDA2R, KLHL24, GPR155, MFSD6, NXPH4, PDPR, BHLHE41, STARD4, ELOVL7, GPR35, C5orf24,
CREG1, DHTKD1, BBC3, GPR50, ERCC6, ANK2, CD46, PARM1, TRIM52, PRSS23, BMP2, BHLHE40, PNRC1, QPCT, MYBL2, KIFC2, MVP, ASAH1, PAQR6, DSC3, GFOD1, SSTR5, VSIG2, SLC5A3, PLIN4

Down-regulated or lower (681):
NDRG2, TRA2A, OGFR, MTREX, HTATIP2, DMAP1, HNRNPD, ID3, SELENBP1, UBA1, GOT2, HNRNPR, BZW1, MOCS2, GABPB1, GCDH, CCDC86, CAPN2, ECI2, NUCB1, DTWD2, FARSA, RIOK1, BAG3, ESD,
PLK1, LRIG3, RFC3, PHB1, UCP2, ANXA6, HMGB1, ASF1A, SRP72, BABAM2, USP5, ATP5PB, EIF3C, NARS1, IMPDH1, GSTP1, CHCHD3, PPP2R1B, PAK1IP1, SLC25A13, GEMIN4, DAPK3, HOXC9, RAD23A, MAP4K2,
TUBB6, HOXA9, NONO, ILKAP, CCDC97, ENAH, SAAL1, PSME3, PDCD5, ALDH9A1, ZNF503, DHX9, SLC25A39, NOC4L, SRI, IPO4, CDK2AP2, HSPA8, DBN1, STARD3NL, GLRX3, CCNB1, GPATCH4, THAP7, CCNF,
GRSF1, ZNF784, PTPN1, MEIS2, DYNLL1, PSMC4, DACH1, CCT3, NSUN2, UTP18, TEAD4, C8orf33, CALM1, IDH1, XRCC6, SFXN4, DNAAF5, COPS5, SMYD3, IQCK, DEDD, HNRNPA2B1, MCRS1, SUMF2, RAP1GDS1,
TRMT6, MRPS34, BCKDHA, ISOC1, IMP4, FKBP4, CHORDC1, EIF4G1, RPP40, ZC3H15, GTPBP8, PDHA1, LUC7L, MRPL58, ACO1, SFSWAP, PRMT5, PITRM1, FUS, NAA50, SATB2, EIF3B, BORCS8, CEP15, THG1L,
ZNF496, ATP5F1B, TBL3, CDV3, ATPSCKMT, KPNA2, SELENOT, RCL1, PRDX1, HNRNPU, LEF1, TCP1, SLC25A6, PDLIM1, PSMD2, APEX1, PWWP3A, BCKDK, SRSF4, COMMD9, PSMA1, NDUFAF4, TALDO1, TSHZ1, NIPSNAP2,
CCDC61, LDLR, ARHGAP17, GCAT, PCDHB16, POLDIP2, PRR3, ARPC5, PPAN-P2RY11, SCRN2, PATZ1, LYAR, HNRNPUL1, MNAT1, PSMA4, KCTD12, KPNB1, LBR, USP15, PXMP2, VPS33A, SLC27A4, BACC1, POLR1A, PSMD12,
SF1, RAD23B, MCM7, MIPEP, GNAI3, WDR3, ANP32A, NAA10, KCNG1, INTS13, MTERF3, ANXA7, ZW10, PWP2, LUC7L2, TRIP10, ACTR5, CCT2, PPP1R14B, MAGED1, LAP3, DLAT, MMADHC, FARSB, USP46,
ACTR3, SLC25A11, PSMC1, TLE3, ANAPC7, LRRC41, TMPO, FPGT, DHX34, ELAC1, FLAD1, RUVBL2, U2AF1, NEK4, UBA6, SLC25A5, DHX37, FECH, PSMD14, PDPN, GSTK1, RASGEF1A, ACAD9, NOL7, POLR3B,
POMGNT1, HMGA1, H1-4, CLUH, DYNC1LI1, KDM1A, CCT6A, RUVBL1, TRMT10A, ANKRD39, IFT52, MRPS27, TRIM14, VARS1, GRWD1, GNAQ, PGAM5, SSBP1, UNG, LYPLA1, PTBP2, RBMX2, THOC6, IFT38, HNRNPDL,
VIPAS39, PRMT6, SFXN1, ARHGAP11A, TCAF1, NR2F1, TLE1, HNRNPK, ING3, ATP6V1G1, LAS1L, EIF4A1, THUMPD2, SUGT1, ARMCX5, TUBB4B, SRMS, NAP1L4, NDUFS4, HSPA9, GPN1, ELAC2, EIF2S1, UTP11, EXT2,
LARS2, EIF4E2, PPID, PLAA, MCCC2, UXT, CINP, THOC5, ATIC, WDR75, HNRNPL, PSMC5, COPS7B, XRCC5, PGM2, ABI2, LDHD, SLC25A10, COQ3, EIF4H, SNRNP40, FAM220A, EIF4G2, SELENOF, RBMX,
CTNNB1, ATP5F1C, GJA1, SELENOW, SIX1, ILF3, NOL10, DHX29, RPF1, ACTL6A, ALYREF, HIBCH, MAPRE1, HOXC10, TOMM20, NIP7, PPP2CA, RRP36, PIGO, ARRDC3, TUFM, GMNN, HDAC2, EARS2, NUDCD1,
RAB11A, COPG2, RAD21, CDKN2C, CHMP6, SAE1, TOE1, DDX56, RPL6, CLIC1, E2F5, SRP14, NQO2, POLR1E, RNF138, RALA, MAD2L2, VAMP3, KLC3, CSNK2A2, TMEM183A, MRPL21, CYRIB, NOP56, MT2A,
DCAF13, MRPL37, ZWINT, GCLM, GLMP, EIF3G, TPGS2, HSD17B4, PA2G4, IMMT, TSEN15, MED22, RPL10A, GTF3A, OMA1, MFN1, NAA20, MRPL47, LPCAT1, CAPZA1, INTS1, FTSJ1, OAZ1, CDK2AP1, DHX15,
BNIP1, GSPT1, ADSL, AHCY, MRPS2, MRPL16, BORA, MCM5, ABCE1, NRAS, WDR1, GPRIN1, MRGBP, UGP2, SRSF10, AK2, SRSF7, FAAP100, HDGFL2, TXNRD1, SNN, CCT4, GNPDA1, SOCS2, NFS1,
MAPKAPK3, ARPC4-TTLL3, CORO1C, TSLIG3B, ILK, NAE1, SFPQ, RANBP1, GDI2, NAT10, DEPDC1B, NOL11, SUPT16H, PSMD7, MRPL32, PPP2R1A, MRPL3, RBM19, SENP3, LANCL2, POLR2E, PDAP1, C19orf53, POMT1, PDHB,
SF3B4, SRSF2, WDR77, TMEM50B, NDUFV2, HDGFL3, TELO2, VCP, GTF2F1, ALDH3A2, RBM14-RBM4, GATB, FARS2, RUMY1, UNC5B, CHMP4B, SERBP1, CLPP, DHX16, SRRT, PYDC1, NIFK, TDP2, TRA2B, SSB,
SCARF2, WDR4, NCKIPSD, MRPL12, YWHAE, GPCPD1, PSMC6, RTEL1, SYNGR2, TFB1M, CA2, POLE3, AKIP1, YWHAZ, MAT2B, RPL12, ENO1, ACSL3, KPNA3, PUF60, VTA1, BCAS2, DNAJA2, CDC123, DDX19B,
PSMD6, CCNI, SLC39A4, H3-3B, RNF145, UBL4A, PIMREG, HSP90AB1, P3H4, SLC25A1, DNAJC14, MCM6, ETF1, SNRPA1, NAA15, ACIN1, STK25, RBM34, SRSF1, PEX19, SRSF3, KIF20A, TPX2, PTGES3, PAK4,
COPS3, IFIT5, SYNC, CACYBP, TPM3, WDR44, SNAPIN, UCHL5, SUCLG2, ANO10, PTRHD1, SRSF6, YWHAQ, CS, DDX1, TRIM28, TTC27, UBE2E3, DGKZ, TLE4, NT5C, NUP88, TIPRL, HSPA4, BRIX1,
LSM12, PTGES2, SGO2, B4GALT7, GMPR, COPS4, DDX47, SMYD5, AURKA, SMAGP, SMYD2, CSNK2B, FUOM, RFC2, LTV1, RAB1B, SF3A1, DCAF15, APEH, CAPNS1, ADH5, FXR1, MECR, MACROH2A1, SZRD1,
MYG1, HMGB3, RPL22L1, ACBD6, PRMT7, THOC7, RAP1B, MTPN, PWP1, TSR1, DNAJB1, PRDX5, PRDX3, NARS2, EXOC3, CIB2, HSPH1, SLIT2, ALDH1B1, NOL12, PARP1, PPIB, SSRP1, LTAP1, CRYZ,
PHB2, MRPL4, RTF2, MTMR2, CSNK1A1, EPHA7, SRFBP1, PSMC2, VTI1B, PUM3, CPNE1, MICU2, SNX5, EEF2KMT, UBL7, PIP4K2A, TTC5, SND1, HOXD13, TRAP1, MSH3, MAGOHB, CSE1L, CCNC, MRPS10,
SNAP47, SOAT2, CARM1, CDCA8, RPTOR, UBE2V1, PAF1, NEFM, CDC73, PAPSS1, SNRPA, PCDH7, CDC20, HSPA1B, EIF2B4, CDK9, ZIC2, KIF2A, ALDH5A1, TFAP4, USP39, DDX51, ITGB3BP, PRPF31, RCC1,
CCT5, NUP37, THNSL1, PON2, TXNIP, EIF3J, SLAIN1, PAICS, ALG6, VPS29, UGCG, GPNMB, RBMXL1, GTPBP6, UBE2D3, CHD1L, TAF9B, STIP1, PRMT3, NCAPD2, SF3A3, CHAF1B, HDDC2, TMEM106C, GPX1,
COPS7A, NGLY1, PRPSAP1, GET3, EWSR1, HNRNPH1, DDX39B, TUBA1B, RBM27, RIMS4, ARL2, EZH2, TRMT1L, HMGN2, CDCA2, PPP1CC, POTEF, PPP2R5A, SOX2, GRID1, GMPS, CHTOP, ARRB2, ARHGDIA, EIF5,
PCDHB11, VPS72, TERF1, LIMS1, SEPHS1, SH3BGRL3
